IRAK2 knockdown 96h MCF7
Homo sapiens, Enrichr library L1000 Kinase and GPCR Perturbations

Set type: genes differentially expressed after knockdown, knockout, mutation or overexpression of the named gene
Resource: https://clue.io/

Up-regulated or higher (300):
CADM1, RPL37, PRDM9, MYO15A, GARNL3, SLC25A32, IDUA, IL26, EFNA5, TAF7L, PSMC6, GRIK2, IL1RAPL1, SYF2, RPL24, BRINP3, GCKR, HAND1, SSBP2, LMAN2, OR7A5, EXOC7, BCAT2, KIF17, EXOG,
TNFSF14, PYGO1, EEF1E1, MYH14, NOP14, ARHGEF2, ZNF10, AP5S1, GSTA3, CCDC30, NAA11, CACNA1B, POLI, ZCWPW1, NPTXR, SLC38A10, BRF2, AJAP1, MMP11, MKLN1, IL25, RPS4X, NMUR1, STX1A, CDH12,
UBE2H, ATP10A, ASCL3, DOCK5, ANKRD17, LINC01711, IQCK, SLC4A1AP, ZBTB22, WDR46, ZBTB7A, CSHL1, PTCD2, WNT2B, RXRB, CHPF, GAS6, MYOD1, RPS20, ZNF324B, RGS10, SP140L, FARSA, LIN7C, APOO,
PKDREJ, FGF8, VSTM4, MAPKAPK5-AS1, PGGT1B, PAFAH1B2, MRPS18B, TMEM238L, SMAD5, HPR, RBM10, CDC40, IST1, GBF1, NDUFS3, IQSEC3, CMKLR1, GNRHR, GRPR, SEMA3G, UNC5C, PI3, CCT8, BCAP29, PDHX,
CNKSR1, SLC6A7, FAAP24, FAM107A, GNGT1, MUS81, MZF1, FHOD1, SGK1, DOCK1, ANTKMT, IFI35, SCCPDH, ADIRF, TMED5, NDUFAB1, EPB41L5, SLC4A5, CPT2, SIGLEC8, IL22, ARL4D, BTN2A1, EIF3I, MAMLD1,
PEX11A, ATP1B2, PRRC2A, MDN1, MGAT5, CLOCK, SHTN1, MTREX, CYCS, ULK4, ELL, RPS19, BCAN, PFDN6, CHML, CHD2, LRRC40, CSDC2, SNX29, LRRC36, HDAC6, CLDN16, ADM2, TESK2, GH2,
YY2, UBR2, DPH5, SLC67A1-AS, RNF167, MCCC2, PER1, UCHL5, EPHA3, TPT1, ACTL7A, STAMBP, CLCF1, WNT6, TRPV5, FETUB, RPL13, PLPPR3, BTN2A3P, PLAAT2, NTRK3, TULP2, GARRE1, SLC25A3, SHPK,
ONECUT1, RBM6, RPLP1, MAG, CALCR, LOC100129361, MC5R, ATP6V1D, KRT38, EDRF1, PIK3R2, GAPDH, ZCCHC4, POFUT1, EVL, USO1, PROZ, NPAS2, DUX1, LAMA1, CROCC, HPS6, NDOR1, SLC46A3, RPS23,
PRDM12, CASP9, OSGIN2, NUS1P3, SLC9A1, DCT, LARP4B, ZNF692, PHF3, CFAP410, EFR3B, CETN1, KIR2DS3, RTCA, ASMT, LMO7, CDKL5, AGRP, GRIN2C, TOB1, CEACAM4, HSPA4, DKFZP547G183, BMP5, DNAH17,
MSH3, SP100, KLHL35, NUCB2, RPL32, CYSLTR2, RPS16, SOX3, FAM20B, RABGGTB, RPS13, CHD5, RNF185, KRT32, KCNJ1, ZNF280A, WDR25, JAK2, TGDS, WDR76, RPA4, RPGRIP1L, GTF2A1, RGS3, RPLP0,
OR1E1, DRD2, DSTNP2, GPR137, FOXJ1, TUB, HIRA, GDF11, KSR1, CYRIB, OSBPL10, PRKAA2, AANAT, MRPL24, KLHL28, MAK, PDE4C, ACBD4, RUNX1, IGLV6-57, MYL10, CRHR2, CNTN2, NUFIP1, COG5,
RHCG, ZFYVE9, ZNF573, NR3C1, INE1, ECHDC3, PGK1, CAMK2A, YIF1A, DHX34, MRPS12, CYP2C19, TXK, RPS25, CALML3, P4HB, LOC100131532, RPL7A, CA5B, ZC3H7A, ARHGAP24, TF, SLC66A3, RPS3A, RPL41

Down-regulated or lower (300):
ABCD2, ABLIM1, ACKR1, ACTR1A, ANAPC1, ANKLE2, ANKRD12, APBA1, APLNR, ARAP3, AREL1, ARHGEF12, ARHGEF5, ARID4B, ARIH2, ARMC7, ASXL1, ATAD2B, AVL9, BAIAP2L2, BIRC5, BLOC1S1, BORA, BORCS8, BUB1,
C1orf159, C1orf21, CACNG5, CAD, CAMKK2, CATSPERZ, CCDC28B, CCDC57, CCDC93, CDC23, CDH1, CDKN2A, CELSR3, CEMP1, CERNA1, CFAP43, CFHR5, CHAF1A, CHRNB4, CHRND, CLCA3P, CLDN9, CNPPD1, CNTNAP2, CPNE6,
CRCP, CRYBA1, CRYGD, CSTF2, CTSV, CYP2U1, CYP3A4, CYP3A7, DCAF15, DCLRE1A, DCUN1D1, DDX31, DIAPH3, DMWD, DNAJC9, DOK4, DPF3, DSN1, DUOX1, DUS4L, E2F1, EEF1AKMT2, EFEMP2, EHF, EHMT2,
EMILIN1, ENDOU, ENOPH1, EPHB2, EPM2A, ERCC1, FAM135A, FAM163A, FIRRM, FOXN3, FPGS, FRG1, FSCN2, FZR1, GAMT, GCM2, GLRA2, GNG13, GPS2, GSTCD, H1-1, H2AX, H4C6, HACD3, HEYL,
HIVEP1, HJURP, HMGB1, HROB, HYDIN, ICAM1, ICMT, IFNA5, IFNB1, IFRD2, IFT81, IGH, IL36A, INHBB, INSRR, ITGB1BP1, ITGB5, KDM4D, KIF14, KIF1C, KIF24, KIR3DX1, KLHL7, KNL1, KPNA2,
KPNA3, L3MBTL1, LAG3, LARGE1, LARS2, LHX5, LIME1, LIMK1, LIN28A, LMAN2L, LOC51145, LOC730227, LRRC14, LYPLA2P1, MAP7D3, MATCAP2, MBL1P, MCM4, MCM7, MEIS1, METTL3, MFAP3, MIA2, MIF, MIS18A,
MLXIPL, MNMIP1, MNT, MPDU1, MST1, MTHFR, MTHFS, MTSS1, MYF6, MYL3, MYL6B, N4BP2L1, NAA16, NAA80, NCAPH, NCAPH2, NDC1, NECTIN1, NEK2, NFKB1, NIN, NMRK2, NRDE2, NRF1, NSD3,
NSMCE4A, NSUN7, NT5C, NTAN1, OTULINL, PAIP1, PALB2, PAPOLB, PAQR4, PBRM1, PCMT1, PCNA, PDE6A, PGBD5, PIK3CD, PIP4K2B, PLK4, PMCHL1, POLD1, POLQ, POLR2H, POU3F1, PPP2R2B, PPP3CB, PREB,
PREX2, PRKCG, PRM1, PRND, PROSER1, PTH, PTK6, PUM2, PVR, RABL3, RANBP9, RAVER2, RECQL4, RFC4, RFPL1, RFWD3, RIF1, RNASEH2A, RND2, RND3, RNF2, RNF216, RRP1, SAP30L, SCAND2P,
SCN11A, SCN5A, SDHB, SEMA3E, SENP3, SENP5, SERPINA4, SH2D1A, SHCBP1, SLC18A1, SLC22A2, SLC37A1, SLC43A1, SLC7A1, SMAD2, SMAD4, SMARCAL1, SMC4, SMPD1, SMURF1, SNTB2, SP3P, SP4, SPATA6L, SPIN1,
SPN, SPO11, SSR1, STAG1, STMN1, SULT4A1, SZRD1, TACC3, TAS2R7, TBC1D13, TBKBP1, TBX4, TCEA2, TCOF1, TEDC2, TEX30, TFAM, TGIF2, TIMM23, TMEM109, TMOD2, TOR1A, TP63, TRAF1, TRAM2,
TROAP, TSBP1, TTI2, TTTY2, UBE2A, UBE2I, USP14, USP19, UTY, WRN, WWC3, XPNPEP1, ZBTB14, ZCCHC10, ZDHHC3, ZFP30, ZNF12, ZNF200, ZNF217, ZNF254, ZNF334, ZNF337, ZSCAN32, ZSWIM1, ZWILCH
